# Differentially Expressed Insoluble Proteins In Cerebral Cortex Of 8 Wk R6/2 Mice PXD004973

Organism: Mus musculus
Source: Enrichr library HDSigDB Mouse 2021
Set type: gene signatures collected for Huntington's disease research
Resource: https://www.hdinhd.org/

Genes (19):
Cald1, Arid4b, Igsf5, Marchf5, Ubqln4, Erc1, Pcp4, Trh, Bckdhb, Rab33b, Exph5, Ahcyl1, Ubqln2, Uba6, Camk2b, Sgip1, Phkb, Cpne9, Mri1
